Organism: Rattus norvegicus
Source: Enrichr library DrugMatrix
Set type: genes differentially expressed in rat or human cells and tissues after a compound
Resource: https://ntp.niehs.nih.gov/drugmatrix/

Up-regulated or higher (309):
Abhd8, Abtb2, Acp5, Acta1, Acta2, Add3, Adgre5, Adora3, Adra1b, Aif1, Akap4, Aldh3a2, Alox5ap, Amfr, Anpep, Anxa1, Apoa1, Apobec1, Arap1, Arhgap45, Arhgdib, Arrb2, Arrdc1, Asic3, Atp6ap2,
Atp6v0b, Atp6v1a, Atp6v1c1, Baat, Bach1, Bcap31, Bcr, C1qa, C1qb, C1qc, Ca3, Capg, Card19, Cavin3, Cblb, Ccl6, Ccng1, Ccr5, Cd14, Cd302, Cd53, Cd63, Cd74, Cdc42, Cdc42ep3,
Ceacam1, Cebpd, Chst10, Chst12, Churc1, Clec4a3, Clic2, Cma1, Cnn2, Col1a1, Col4a1, Cotl1, Cox7a2l, Coxfa4l3, Cpne3, Cstb, Ctdsp1, Ctla2a, Ctsf, Ctss, Cxcl12, Cyp1a1, Cyp1b1, Dapk1, Degs1,
Dgat2, Dlc1, Dstn, Dusp2, Dynll1, Eef1b2, Eef1g, Ehd1, Ehd2, Eif3h, Emc6, F5, Fabp4, Fbxl5, Fcgrt, Fcna, Fermt3, Fgl2, Fkbp1a, Fkbp5, Flna, Fmnl1, Fmo1, Fst, G0s2,
G6pd, Gabarap, Gbe1, Gda, Ggh, Ghdc, Glb1, Glmp, Glod5, Glul, Gmfg, Gnb1, Gpx3, Grn, Gsta2, Gstp1, Hcfc1r1, Hmox1, Hopx, Hp, Hsbp1, Hspa5, Ibsp, Icam2, Id1,
Id2, Id3, Ifngr1, Igfbp3, Il16, Ilk, Itgb2, Itm2c, Jam2, Jun, Katnbl1, Kcna2, Kdelr2, Klf6, Pnp, Kmt2b, Lage3, Lamp1, Lamp2, Lamtor4, Laptm5, Lcn2, Lcp1, Lgals1, Lgals3,
Lilrb4, Limd2, LOC100910973, LOC120101643, LOC498277, LOC685020, Lrg1, Lrp1, Lsp1, Lyve1, Lyz2, Mag, Manf, Map2k5, Map4k2, Ebf3, Mgat3, Mgp, Mgst1, Mmp9, Mrfap1, Mrps5, Msrb1, Myadm, Myh9,
Nedd4, Nlgn2, Nnat, Notch1, Notch2, Npc2, Nptxr, Npy, Oas1k, Ogfrl1, Orai1, Orm1, Os9, Ostf1, Pabir1, Papss1, Pcmtd2, Pcolce, Pcyt1a, Pdlim1, Pecr, Penk, Pgam1, Pgap6, Pgghg,
Pglyrp1, Pik3cd, Pilrb2l2, Pip5k1c, Pitpnm1, Pklr, Pla1a, Plac8, Plbd1, Plpp3, Pnpla2, Popdc2, Ppp1ca, Ppp1r18, Ppp3ca, Prex1, Prr13, Ptafr, Ptgds, Ptpn18, Ptpn6, Ptpn7, Pts, Pttg1ip, Pycard,
Rab29, Rab5if, Rac1, Rai14, Rasa3, Rassf5, Rhog, Rnf130, Rpl29, Rpl32, Rpl35a, Rpl6, Rps17, Rps5, Rps8, Rrp7a, RT1-Da, RT1-DMb, Rtl8a, S100a9, Selenop, Septin1, Septin5, Septin9, Serping1,
Serpini2, Sert1, Sh3bgrl3, Shisa5, Shmt2, Skap2, Slc40a1, Slc7a12, Slco2b1, Slk, Slpi, Smad5, Smap2, Smpd1, Sod2, Son, Xdh, Sort1, Sparc, Spp1, Sptbn1, Sqor, Srrm2, Stat3, Stk10,
Sypl1, Tacr1, Tagln2, Tbc1d2b, Tgoln2, Timp4, Tln1, Tln2, Tmem176a, Tmem43, Tnf, Tpm4, Tpsb2, Tsc22d1, Txn1, Txnip, Tyrobp, Ubl3, Upp1, Uqcrh, Usp2, Vamp4, Vcam1, Vim, Vmp1,
Vps29, Vps51, Vsir, Vwf, Wdr1, Ybx1, Zfp36, Zfp36l1, Zfp36l2

Down-regulated or lower (291):
Abcb10, Abcb6, Abtb1, Actl6a, Adprs, Akt2, Alad, Alas2, Alox15, Als2cl, Anp32e, Ap1s2, Ap2m1, Apeh, Arf5, Arhgap11a, Arl4a, Arl5c, Asns, Atad2, Atosb, Atp1b3, Atp5f1d, Atp5mc2, Atp5mc3,
B3GNT1, Bcas2, Bcl2l13, Bloc1s2, Bnip3l, Bola3, Bpgm, Bsdc1, Btg2, C1qbp, Ca2, Calm3, Carhsp1, Ccna2, Ccne1, Ccni, Cd36, Cd37, Cdc25b, Cdc45, Cdca8, Cdip1, Cdk1, Cdkn2c, Cdkn3,
Cdr2, Cenpt, Ckap5, Clk3, Cmpk1, Cmpk2, Cndp1, Cnot8, Cnp, Cops4, Cpeb4, Creg1, Csrp1, Ctbp1, Cxxc5, Cyb561a3, Cyb5a, Cycs, Dctpp1, Ddx54, Dek, Dennd5a, Dhrs1, Dhrs11, Dlgap5,
Dnajc9, Dnmt1, Dohh, Dpp4, Dut, Eef1e1, Eif2s1, Eif2s2, Eif5, Eif5b-ps1, Emb, Fam117a, Fam174a, Fam76a, Fancd2, Fbxo7, Fcnb, Fech, Fem1b, Fen1, Fn3k, Fth1, Furin, Gadd45a, Gars1,
Gata1, Gclc, Gclm, Glcci1, Gpcpd1, Guk1, Gypc, H1f0, H2ax, H2az2, Haus4, Hbs1l, Hdac1, Hemgn, Hipk1, Hk1, Hmbs, Hmces, Hmgb2, Hmgn1, Hmgn3, Hnrnpa1, Hnrnpm, Hp1bp3, Hprt1,
Hspe1, Ifit1, Ifrd2, Igfbp5, Incenp, Ints14, Isca1, Jchain, Kat2b, Kcnn4, Kel, Kgd4, Khk, Kif15, Kifc1, Kmt5a, Kntc1, Lbr, Lig1, Lig4, LOC120102456, LOC366772, LOC685548, Lrba, Macroh2a1,
Maf1, Mcm4, Med25, Memo1, Minpp1, Mki67, Mkrn1, Mmp14, Mpp1, Mpst, Mrpl28, Msh2, Mthfd2, Mxd3, Mybl2, Mylk2, Ncapd2, Ncaph2, Ndel1, Ndufa5, Ndufb8, Nedd4l, Nfe2, Npm1, Nsmaf,
Nup210, Nxt1, Padi3, Pck2, Pcna, Phb2, Phospho1, Pip5k1b, Pkib, Plcl2, Polr2g, Ppm1a, Ppp1cb, Ppp1cc, Prc1, Prdx2, Prf1, Prg2, Prph, Prps1, Psma5, Psmb3, Psmb7, Psmc2, Psmc4,
Psmd5, Ptp4a3, Racgap1, Rack1, Raly, Rb1, Rbbp7, Rbm10, Rbm8a, Rec114, Rexo2, Rfc3, RGD1561181, RGD1564906, Rgr, Rmnd5a, Rnf10, Rnps1, Rpl10, Rpl10a, Rpl12, Rpl23, Rpl39, Rps10, Rps11,
Rps15, Rps19, Rps3a, Rps6, Rpsa, Rrm1, Rsad2, S100a4, Selenbp1, Sephs1, Serbp1, Serf2, Serpina3m, Sit1, Slc16a1, Slc3a2, Slc4a1, Sltm, Smco4, Smox, Snx3, Sod1, Spc24, Srsf5, Stmn1,
Stmp1, Stradb, Sub1, Supt16h, Swi5, Taldo1, Tardbp, Tcp1, Tfrc, Timm13, Tmcc2, Tmem14c, Tmem256, Tmpo, Top1, Tprg1l, Trak2, Trim28, Trir, Tubb4b, Tubb5, Uba2, Ube2b, Ube2l6, Ubl4a,
Ubqln4, Ucp2, Urah, Urod, Use1, Usp32, Usp5, Usp7, Vdac2, Wbp2, Wdr45, Xpo7, Ybx3, Ypel3, Ypel4, Zfand6

Gene set: Thioguanine-12 mg/kg in Corn Oil-Rat-Bone marrow-3d
